# Diverse impc systems biological examples, PMC5546242 (Table2)

Organism: Homo sapiens
Source: Enrichr library Table Mining of CRISPR Studies
Set type: hits from tables of published CRISPR screens

Genes (12):
PSPH, GHRHR, KCNJ11, COL6A2, BBS5, RNF216, LMNA, GOSR2, SLC52A2, GP9, SCARF2, MSX1

Study: PMC5546242
